# CPC014 A375 6H-t5323840-10.0

Organism: Homo sapiens
Source: Enrichr library LINCS L1000 Chem Pert
Set type: genes differentially expressed after treatment with a drug or compound
Resource: https://clue.io/

Up-regulated or higher (108):
AASS, ABCA4, ADH5, AFF1, AK2, AKIRIN2-AS1, APEH, APOE, APOOL, ARHGAP19, ARHGAP28, ARL6IP1, ATXN10, ATXN2L, C19orf53, CACNG5, CALHM2, CBLL1, CCKAR, CCND1, CD81, CDHR1, CEP104, CEP76, CMAS,
COIL, COL10A1, CPD, CXCR5, DCAF11, DGCR11, DICER1, DNASE1L2, DOCK9, DYNC1LI2, ERGIC3, FAM234B, FOXC2, G6PC2, GOLGA2, GYS1, HADHA, HEBP1, HLF, HLTF, HNF4A, HNF4G, HOMER2, HSP90B1, HSPG2,
HUS1, IDUA, IFNGR1, IL16, IL17RC, IPPK, IQGAP1, ITGA2B, KAT8, KCNA5, KCNJ12, KCNQ2, KLHL27, KRT5, L1CAM, LAMB4, LAP3, LOX, MAPRE3, MELK, MMP1, MPC2, MYCBP2, NOTCH1, NPHP1,
NPHP4, NPR2, NR0B1, NR0B2, NR4A3, NUDT7, NUP214, OGT, OR10J1, PEX1, PHKB, PLA2G2E, PNLIPRP2, POU5F1P4, PPP2R5D, PRKCI, PTK2B, PTMA, PTPRF, QTGAL, SMC1A, SMYD3, TBC1D1, TCP11L1, TLCD3A,
TLL2, TNFRSF11B, USP15, UTP14A, UTP25, XPNPEP2, ZNF148, ZNF586

Down-regulated or lower (68):
CYP3A43, LINC01565, DDR1, CALM1, DNAH17, TP53BP1, ASMT, TMCO1, CEP135, POP4, DHRS2, CNIH1, GPN2, TNFRSF4, DHRS9, CLN3, BCAT1, CPSF1, CPS1-IT1, HOOK1, HDGFL3, ELAVL1, RECK, GCAT, CACNA1I,
YJU2, BLOC1S1, HROB, ASS1, DLD, KDSR, ADCY2, BMP2K, PEBP1, CSGALNACT2, SESN1, EXOC2, H2BC8, CD48, STX1A, GATA3, CDKN1C, BMP7, EIF5A, CLEC7A, BRD4, RPN1, CTNNA1, HLA-DMA, ARHGAP25,
NTRK2, CASP6, COPB2, FLOT1, PAICS, AGBL2, PIGH, GATA4, HLA-DRB6, DYNLL1, APBB2, CLXN, BABAM2, HESX1, EGFR, FOS, INPP1, IPO13
